Set: florfenicol-3083
Species: Homo sapiens
Database: Harmonizome dataset CMAP Signatures of Differentially Expressed Genes for Small Molecules
Set type: small molecule perturbation
Association: gene-small molecule associations by differential expression of gene following small molecule perturbation
Measurement: gene expression by microarray

Increased expression (98):
HPGDS CACNB3 RIPOR1 TRO PTGIS TFF2 CFAP410 ARHGDIA IL1R1 FBXO2 ADISSP ARHGAP44 MYBPH ACSM1 PMS2P3 CBR3 MPDZ FAM171A1 MDM2 NUP50 PAK4 TRIM3 NRP1 MTHFSD KLF4
TRMT9B CD44 OLIG2 ETV1 MYRIP NABP1 MAP4 EPS8L3 NR4A1 BARX1 IFNA17 FGF23 ZNF219 MICAL3 FOXO1 NFKB2 KIR2DS1 CTTN NUDCD3 VCX2 MUC1 INA COL1A1 DPEP2 WWTR1
HEXIM1 BMP1 CD79A ANK2 TFAP2A PTEN ATF5 LAMA4 ABCG1 DISC1 MBOAT2 CSE1L SYT2 PCLO PRB4 RPGRIP1 DPYS IGHMBP2 PRPH ARG1 TSGA10 ZMIZ2 FZR1 RAD52 SPTLC3
TRMT44 KLK13 CPT1A CPN2 TCP10L3 PTCRA HACD1 PRUNE2 PRB1 ABI3BP ESR1 MTSS2 ZNF702P MOGAT2 TRPC1 KCNG1 COBLL1 F12 MEF2C STARD13 AGMAT EEF2KMT FUT6

Decreased expression (98):
ABCF3, ALS2CL, ANAPC2, ANKRD55, ANXA2P3, AP5S1, ARHGEF1, ARID3B, ARID5A, B9D2, BCORL1, BEND5, BRAF, C14orf93, CBL, CFAP69, CHRNA9, CIDEC, CLEC4E, COL9A2, COLQ, CORO7, CRYL1, CTC1, CTSD,
CYP17A1, CYP27B1, DENND1C, DGKE, DOLK, DTX4, ELOA2, ELSPBP1, ERCC6, FAM135A, FBXL15, FLT4, GABRA2, GID4, GNG7, GPR3, H1-5, H2AC25, HIVEP3, HPS6, ICAM2, IGLL3P, IPPK, KLRG1, LIN7A,
LOC390998, LSM14B, MAPKBP1, MLPH, MYO1E, NFE2L3, NOCT, NUPR1, PAFAH1B2, PDGFRL, PDLIM2, PERP, PITX2, PLA2G2A, PRF1, PROCR, PSG4, PSKH1, RND1, RPP25, RRAGB, SEC31B, SGPP1, SHARPIN, SLC2A9,
SPHK1, STX17, STX1A, SUV39H2, TBC1D17, TFAP4, THEM6, THOC6, TICAM1, TIGD6, TMEM140, TMEM242, TMEM254, TSC22D4, UNC93B1, USB1, VILL, WDR46, YY2, ZBTB25, ZNF225, ZNF428, ZNF701
